Organism: Homo sapiens
Source: Enrichr library LINCS L1000 Chem Pert
Set type: genes differentially expressed after treatment with a drug or compound
Resource: https://clue.io/

Up-regulated or higher (58):
- ADCY2 (adenylate cyclase 2)
- ADH5 (alcohol dehydrogenase 5 (class III), chi polypeptide)
- AK2 (adenylate kinase 2)
- AP2S1 (adaptor related protein complex 2 subunit sigma 1)
- AP3S2 (adaptor related protein complex 3 subunit sigma 2)
- APOE (apolipoprotein E)
- AQP1 (aquaporin 1 (Colton blood group))
- ARHGAP28 (Rho GTPase activating protein 28)
- ASRGL1 (asparaginase and isoaspartyl peptidase 1)
- ATF1 (activating transcription factor 1)
- ATP1A1 (ATPase Na+/K+ transporting subunit alpha 1)
- ATP6V1E1 (ATPase H+ transporting V1 subunit E1)
- BCL2L14 (BCL2 like 14)
- BMP15 (bone morphogenetic protein 15)
- C2CD5 (C2 calcium dependent domain containing 5)
- CBLL1 (Cbl proto-oncogene like 1)
- CCL25 (C-C motif chemokine ligand 25)
- CDHR1 (cadherin related family member 1)
- CLDN7 (claudin 7)
- COCH (cochlin)
- COL8A2 (collagen type VIII alpha 2 chain)
- COPZ2 (coat protein complex I subunit zeta 2)
- CYB561 (cytochrome b561)
- CYP2W1 (cytochrome P450 family 2 subfamily W member 1)
- DAPK1 (death associated protein kinase 1)
- DR1 (down-regulator of transcription 1)
- DTL (denticleless E3 ubiquitin protein ligase adapter)
- EDA (ectodysplasin A)
- EMC7 (ER membrane protein complex subunit 7)
- EMILIN1 (elastin microfibril interfacer 1)
- EPOR (erythropoietin receptor)
- ERLIN1 (ER lipid raft associated 1)
- FBXL12 (F-box and leucine rich repeat protein 12)
- FBXO9 (F-box protein 9)
- FOXC2 (forkhead box C2)
- GDI2 (GDP dissociation inhibitor 2)
- GRID2 (glutamate ionotropic receptor delta type subunit 2)
- H2BC8 (H2B clustered histone 8)
- HNRNPH3 (heterogeneous nuclear ribonucleoprotein H3)
- HTR3A (5-hydroxytryptamine receptor 3A)
- KIF18B (kinesin family member 18B)
- MAIP1 (matrix AAA peptidase interacting protein 1)
- MNAT1 (MNAT1 component of CDK activating kinase)
- NOS3 (nitric oxide synthase 3)
- NPM1 (nucleophosmin 1)
- NRG1 (neuregulin 1)
- NTRK2 (neurotrophic receptor tyrosine kinase 2)
- OR2B2 (olfactory receptor family 2 subfamily B member 2)
- PTK2B (protein tyrosine kinase 2 beta)
- PTPRC (protein tyrosine phosphatase receptor type C)
- SFN (stratifin)
- SLC22A1 (solute carrier family 22 member 1)
- SLC27A3 (solute carrier family 27 member 3)
- SMNDC1 (survival motor neuron domain containing 1)
- TRIM13 (tripartite motif containing 13)
- UBE2C (ubiquitin conjugating enzyme E2 C)
- UBQLN2 (ubiquilin 2)
- ZWINT (ZW10 interacting kinetochore protein)

Down-regulated or lower (42):
- ATP6V0E1 (ATPase H+ transporting V0 subunit e1)
- NPRL3 (NPR3 like, GATOR1 complex subunit)
- APBA1 (amyloid beta precursor protein binding family A member 1)
- MOG (myelin oligodendrocyte glycoprotein)
- P2RY13 (purinergic receptor P2Y13)
- RECK (reversion inducing cysteine rich protein with kazal motifs)
- RBMS1 (RNA binding motif single stranded interacting protein 1)
- CACNB2 (calcium voltage-gated channel auxiliary subunit beta 2)
- CACNB1 (calcium voltage-gated channel auxiliary subunit beta 1)
- DENR (density regulated re-initiation and release factor)
- ALOX5AP (arachidonate 5-lipoxygenase activating protein)
- DPF2 (double PHD fingers 2)
- SLC25A46 (solute carrier family 25 member 46)
- FAM120A (family with sequence similarity 120 member A)
- C19orf53 (chromosome 19 open reading frame 53)
- KATNA1 (katanin catalytic subunit A1)
- EPOR (erythropoietin receptor)
- HSPG2 (heparan sulfate proteoglycan 2)
- CYP51A1 (cytochrome P450 family 51 subfamily A member 1)
- AOX1 (aldehyde oxidase 1)
- SYNRG (synergin gamma)
- TP53BP2 (tumor protein p53 binding protein 2)
- HTR5A (5-hydroxytryptamine receptor 5A)
- EGFR (epidermal growth factor receptor)
- COMT (catechol-O-methyltransferase)
- GRIN1 (glutamate ionotropic receptor NMDA type subunit 1)
- ITSN1 (intersectin 1)
- CLDN15 (claudin 15)
- DNAJC9 (DnaJ heat shock protein family (Hsp40) member C9)
- DDX3X (DEAD-box helicase 3 X-linked)
- SOS2 (SOS Ras/Rho guanine nucleotide exchange factor 2)
- IFNA2 (interferon alpha 2)
- DMWD (DM1 locus, WD repeat containing)
- CD84 (CD84 molecule)
- MAPKAPK2 (MAPK activated protein kinase 2)
- IL16 (interleukin 16)
- NRCAM (neuronal cell adhesion molecule)
- APAF1 (apoptotic peptidase activating factor 1)
- TDRD3 (tudor domain containing 3)
- ARHGAP25 (Rho GTPase activating protein 25)
- OR10J1 (olfactory receptor family 10 subfamily J member 1)
- ASPN (asporin)

Gene set: CPC001 PC3 6H-rottlerin ncgc00025228-11-10.0
